Organism: Homo sapiens
Source: Harmonizome dataset GEO Signatures of Differentially Expressed Genes for Viral Infections
Set type: virus perturbation
Association: gene-virus associations by differential expression of gene following viral infection
Measurement: gene expression by microarray

Increased expression (300):
IL18BP, CEACAM19, AP1G1, PIGS, CD177, POP7, PSMC3IP, ZNF593, FANCA, ERI1, RAB7B, IRAK2, APIP, HTATIP2, TOR2A, NEK6, CKLF, CYBB, TOPBP1, MATK, CXCL16, LRMDA, TRIM6, SDHAF2, LMAN1,
SLC7A3, ASH2L, SFT2D2, TNC, ERFE, COX7B, TCP11L1, PSRC1, PSEN1, TM6SF1, PHB1, TGFBR1, SRA1, AGTRAP, HDGF, AKR1B10, COPS6, GLIPR1, NMT1, ABHD8, SHISA5, HBEGF, ATP6V1D, TDP2, ARL4C,
EXOC4, AHCY, H2AX, RIOX2, C3AR1, ZDHHC12, NDUFA11, CTSZ, MRPL43, EMP3, CCNF, UBE2T, LARP7, CD80, RAB8A, CNOT1, ISLR, KIAA0930, VPS35L, NDUFB7, SORCS2, E2F1, ATPAF2, MYCBP2, MRPL32,
ASNS, ICAM1, SMC2, SRBD1, FCGR2A, PEMT, SHTN1, VPS51, CNPY4, SKA3, APOD, IGF1, ATP8B4, SNRPA1, ANKLE2, PTGES3L, UBE2L3, SPATS2L, PSMC3, CLCN7, ACTR10, PAFAH1B2, EPRS1, CENPC, RETNLB,
GALNS, CD14, TMEM192, MRPL28, AP1S3, HEXB, RPL24, IPO7, FANCI, LGMN, SLBP, SAA1, SLC49A3, PIP4P2, CD200R1, CALU, ANO9, GBA1, SZRD1, AHI1, USP1, LMNB1, TCEAL9, MRPL37, C18ORF21,
STING1, PCNA, GOSR2, CSF2, NUDCD1, LRRC55, SYCE2, PRKCD, ISG15, ARPC4, PLEKHO1, SDHD, INHBA, B4GALT7, LGALS8, ADAM17, TDRD7, TREM2, GDF3, MCM8, POLD3, CCT7, RILPL2, TUBB2A, ALKBH8,
PSMA5, TNFRSF9, RHOD, SLC52A2, RPL31, C15orf40, CD300LD, CCDC86, ENOPH1, RIGI, KIF2C, SFRP1, EXO1, EIF2B2, ARHGAP17, MS4A7, IRF7, IFITM2, BEND6, IRF9, GATM, ODC1, PTH1R, PRMT3, SLC10A3,
INTS11, TGIF2, GHDC, ZC3HAV1, OLA1, H2AC20, RAP2B, HRH2, NDC80, ASCC3, CD68, PDGFRL, TYMS, HTT, OTULINL, ACOT9, C1R, CLINT1, PIH1D1, HASPIN, C1QBP, ZDHHC15, CEP57L1, CFDP1, HSPBP1,
HSP90AB1, SUMF1, NUDT1, PSAT1, CERK, TARBP2, SNRPD1, GANAB, SDC1, PIK3R5, CKAP5, MEA1, C2, ZNF710, DENR, COLGALT1, MRPL54, HLA-A, TNFRSF10A, PNO1, CCDC59, PSME2, SERPING1, CCL3L3, ZNF202,
RANGAP1, RPS12, WDR77, PSMA4, RBM19, SH3KBP1, LIPH, TGIF2LX, LIPA, TRIM36, MARS1, CCDC22, PUM3, PSMC5, AFG2A, KLHDC4, KDELR2, TUBE1, PTPMT1, CNOT8, CANT1, NUP205, B3GNT3, MRRF, PSMB1,
TUBB6, AFP, ZDHHC2, RNGTT, POLH, FBXO48, ST14, EEF1AKMT2, CLU, OPN3, CACNB3, DDX11, CYP2R1, CARMIL3, SCARB2, IER3IP1, G3BP1, C1D, H2BC1, YIF1A, FETUB, CUL5, TMEM45A, BEND4, GRWD1,
RNF31, MED19, LACTB, RBM17, DARS1, C8orf76, HCK, CLEC5A, ACOD1, ATP5MK, DDA1, ARPC5, SYT12, WNT7A, RCN3, C2orf69, RASSF2, ZMYND15, GINS1, PHETA2, PPFIA2, SLC29A2, PRIM1, DCTPP1, TMED1

Decreased expression (300):
PPA2, NIT1, AKAP5, WWC2, PMM1, ACAT1, GOLGA4, ADK, XPOT, THRB, GTF3C1, PIGQ, SYNM, RAMAC, SIRT2, MYO5C, DRC11, ALDH6A1, RING1, ZMYM2, GSTK1, NRDC, C2CD2, FAM199X, TMEM64,
CIB2, EIF1AY, C5, LPAR3, ADGRA3, ZNF148, SVIP, C6orf136, EFR3A, STK33, IMP3, MCCC1, PNMT, SLC52A3, PXN, FBXO30, DHCR24, GNAO1, ACE2, TMEM50B, VCL, THSD4, PICK1, PLXNA4, BAIAP2L1,
IFT140, PGAP4, GFRA1, TMEM212, STARD10, RAB33B, RSAD1, NKX2-1, CSGALNACT1, METTL26, UCK1, ITM2B, FBXO9, PIK3R1, CHST8, ADGRF5, GSN, ABCB9, MESP1, STAT6, PEBP1, COBL, STYX, SCP2, MAP4K5,
SLC34A2, PPM1L, CDK18, PCDHAC2, COBLL1, CHIC2, CTSF, MAP3K21, MBNL2, RAB28, SDHA, VWA8, DCUN1D4, CDIPT, MIA3, ACOT7, FIGN, CHRM3, CRACDL, CYP4V2, EPN2, EFNB1, WWC1, HEYL, ECHDC2,
APBB2, CROCC, SQOR, BLOC1S1, PCNX1, TBC1D30, TFCP2L1, GPT, CNTN1, VEGFB, BOD1L1, FAM76A, CDKL2, ACE, SLC30A9, PON3, UBE3A, ALDH1A1, CDC73, DDR2, ELAPOR1, TSPYL2, LDHB, UQCRHL, PNPO,
CRISPLD1, TEAD1, SVIL, AK8, EPC2, INMT, SETBP1, FIBP, STX3, GALNT13, CYP3A7, GHR, HOXA3, ACOX1, ATP8A1, SH3RF1, L3HYPDH, COL8A2, LGI3, MON2, PPM1B, HS3ST1, MGST1, FLCN, AASS,
FBXO31, DAG1, ART4, CHRDL1, SLCO2B1, JUN, IFT81, TXNRD2, PURG, PATJ, CD207, SNTB1, IPO13, RNF186, SLC48A1, RO60, VLDLR, TPPP, PAIP2B, LDAH, MAST1, CYP2F1, LTBP4, AK3, DUSP4,
IL6ST, CBX7, GDF1, PPTC7, RAMP2, PLVAP, MTUS1, CLCN2, GZMH, PRKAA2, CADPS2, RNF167, RPS6KC1, EPB41L4A, ZBTB20, ARID2, MCRIP1, ANKRD40, EMB, BPNT2, TPP1, KRT23, DUS1L, SOCS2, ACOXL,
TEF, NGEF, PUSL1, MAP1LC3A, ZNF704, MASP2, NEXMIF, ATRAID, CDKL5, LAMP3, SELENOK, BIRC6, VAMP5, HADH, MUS81, KCNN1, RPL10, SLC49A4, SNX13, TJP2, MXD4, MLLT10, RTKN2, DAB2IP, ABHD14B,
PDZD8, SEC14L3, FMO2, MTHFD1, NTN1, CYTL1, CSAD, UBTF, MAP2K4, HERPUD2, NSDHL, PDGFRA, RCN2, COL4A4, PELI2, DNAJC27, RBBP6, CCDC137, RNF141, C11orf97, HSD3B1, ZNRF1, PRMT9, TMEM119, KLHL29,
LMTK1, SSBP3, ROBO4, PER3, THNSL2, ANXA5, LUC7L2, EXOSC5, GRM5, SFTPA1, SLMAP, ESR2, AMHR2, NDUFA3, CIMIP2B, SERPINF1, TMEM41A, TEX264, UPK2, GLB1L, TSPAN1, NAPB, FLT4, LOC101928761, LOC100129361,
HLF, FXYD1, RMND5A, TSPAN7, PLAGL1, UQCR11, KCNK2, CENPV, MFAP3L, TAOK1, MAOB, DDX3X, RPRM, PCYT2, ABI2, HYCC2, LYSMD1, ENTPD5, CFAP161, OSBP, RBM12, COPS7B, RNF11, MRPS25, SEPTIN4

Set: SARS-CoV MA15_Day4-TNFRsf1b KO_None_GSE40824
Study: GSE40824
Link: http://www.ncbi.nlm.nih.gov/geo/query/acc.cgi?acc=GSE40824
